# CPC014 A549 24H-s1142-10.0

Organism: Homo sapiens
Source: Enrichr library LINCS L1000 Chem Pert
Set type: genes differentially expressed after treatment with a drug or compound
Resource: https://clue.io/

Up-regulated or higher (84):
- ABI2 (abl interactor 2)
- ADAMTS8 (ADAM metallopeptidase with thrombospondin type 1 motif 8)
- AGER (advanced glycosylation end-product specific receptor)
- ARHGAP33 (Rho GTPase activating protein 33)
- ARHGAP35 (Rho GTPase activating protein 35)
- ARL2BP (ARF like GTPase 2 binding protein)
- ATP2B3 (ATPase plasma membrane Ca2+ transporting 3)
- B9D2 (B9 domain containing 2)
- CALU (calumenin)
- CARD8 (caspase recruitment domain family member 8)
- CDC14A (cell division cycle 14A)
- CNPPD1 (cyclin Pas1/PHO80 domain containing 1)
- COX7C (cytochrome c oxidase subunit 7C)
- CYP2A7P1 (cytochrome P450 family 2 subfamily A member 7 pseudogene 1)
- DNAJC6 (DnaJ heat shock protein family (Hsp40) member C6)
- DOCK6 (dedicator of cytokinesis 6)
- DPT (dermatopontin)
- DYRK2 (dual specificity tyrosine phosphorylation regulated kinase 2)
- EHD2 (EH domain containing 2)
- EIF3B (eukaryotic translation initiation factor 3 subunit B)
- EIF3M (eukaryotic translation initiation factor 3 subunit M)
- EN1 (engrailed homeobox 1)
- ENTPD4 (ectonucleoside triphosphate diphosphohydrolase 4)
- EPS15 (epidermal growth factor receptor pathway substrate 15)
- ERBB3 (erb-b2 receptor tyrosine kinase 3)
- F3 (coagulation factor III, tissue factor)
- FAM234B (family with sequence similarity 234 member B)
- FSTL3 (follistatin like 3)
- GABBR2 (gamma-aminobutyric acid type B receptor subunit 2)
- GLUL (glutamate-ammonia ligase)
- GNAT1 (G protein subunit alpha transducin 1)
- HNRNPA3 (heterogeneous nuclear ribonucleoprotein A3)
- HUNK (hormonally up-regulated Neu-associated kinase)
- HUS1 (HUS1 checkpoint clamp component)
- IFNA10 (interferon alpha 10)
- IGFBP1 (insulin like growth factor binding protein 1)
- IL22RA1 (interleukin 22 receptor subunit alpha 1)
- ITGB5 (integrin subunit beta 5)
- ITGB6 (integrin subunit beta 6)
- ITM2B (integral membrane protein 2B)
- JUN (Jun proto-oncogene, AP-1 transcription factor subunit)
- KCNMA1 (potassium calcium-activated channel subfamily M alpha 1)
- KIF18B (kinesin family member 18B)
- LIG3 (DNA ligase 3)
- MIS18A (MIS18 kinetochore protein A)
- MLNR (motilin receptor)
- NOP14-AS1 (NOP14 antisense RNA 1)
- NOX4 (NADPH oxidase 4)
- NR2E3 (nuclear receptor subfamily 2 group E member 3)
- NRG1 (neuregulin 1)
- NRP1 (neuropilin 1)
- NRXN2 (neurexin 2)
- OCM2 (oncomodulin 2)
- PCMT1 (protein-L-isoaspartate (D-aspartate) O-methyltransferase)
- PDE4DIP (phosphodiesterase 4D interacting protein)
- PIGF (phosphatidylinositol glycan anchor biosynthesis class F)
- PPFIBP2 (PPFIB scaffold protein 2)
- PPIA (peptidylprolyl isomerase A)
- PRDM5 (PR/SET domain 5)
- PRNP (prion protein (Kanno blood group))
- PRPH (peripherin)
- PTGDR (prostaglandin D2 receptor)
- PTPN22 (protein tyrosine phosphatase non-receptor type 22)
- PVR (PVR cell adhesion molecule)
- RTN3 (reticulon 3)
- SND1-IT1 (SND1 intronic transcript 1)
- SNRPD3 (small nuclear ribonucleoprotein D3 polypeptide)
- TBX10 (T-box transcription factor 10)
- TCF12 (transcription factor 12)
- TCF3 (transcription factor 3)
- TCP10L3 (t-complex 10 like 3 (pseudogene))
- TFCP2 (transcription factor CP2)
- TFEB (transcription factor EB)
- TGFBR2 (transforming growth factor beta receptor 2)
- TGM5 (transglutaminase 5)
- TM4SF1 (transmembrane 4 L six family member 1)
- TMEM132A (transmembrane protein 132A)
- TNFRSF25 (TNF receptor superfamily member 25)
- ZNF329 (zinc finger protein 329)
- ZNHIT1 (zinc finger HIT-type containing 1)
- ZNRF4 (zinc and ring finger 4)
- ZP2 (zona pellucida glycoprotein 2)
- ZPBP (zona pellucida binding protein)
- ZRSR2 (zinc finger CCCH-type, RNA binding motif and serine/arginine rich 2)

Down-regulated or lower (87):
- C19orf53 (chromosome 19 open reading frame 53)
- ARNT2 (aryl hydrocarbon receptor nuclear translocator 2)
- RAB21 (RAB21, member RAS oncogene family)
- DCAF6 (DDB1 and CUL4 associated factor 6)
- PGM1 (phosphoglucomutase 1)
- DENR (density regulated re-initiation and release factor)
- DSG2 (desmoglein 2)
- DIAPH2-AS1 (DIAPH2 antisense RNA 1)
- DPYD (dihydropyrimidine dehydrogenase)
- CCL5 (C-C motif chemokine ligand 5)
- GNG5 (G protein subunit gamma 5)
- BIN1 (bridging integrator 1)
- CDK10 (cyclin dependent kinase 10)
- B3GALT1 (beta-1,3-galactosyltransferase 1)
- LDAH (lipid droplet associated hydrolase)
- FKBP4 (FKBP prolyl isomerase 4)
- IQGAP1 (IQ motif containing GTPase activating protein 1)
- EPHA3 (EPH receptor A3)
- CNGB1 (cyclic nucleotide gated channel subunit beta 1)
- BBS4 (Bardet-Biedl syndrome 4)
- POLD4 (DNA polymerase delta 4, accessory subunit)
- HHEX (hematopoietically expressed homeobox)
- BRCA2 (BRCA2 DNA repair associated)
- B4GALT3 (beta-1,4-galactosyltransferase 3)
- ASCL1 (achaete-scute family bHLH transcription factor 1)
- RPL18 (ribosomal protein L18)
- ARTN (artemin)
- CIAO3 (cytosolic iron-sulfur assembly component 3)
- CDV3 (CDV3 homolog)
- BECN1 (beclin 1)
- ARHGAP25 (Rho GTPase activating protein 25)
- TIMP2 (TIMP metallopeptidase inhibitor 2)
- RFC2 (replication factor C subunit 2)
- CHIC2 (cysteine rich hydrophobic domain 2)
- BCAT2 (branched chain amino acid transaminase 2)
- CARTPT (CART prepropeptide)
- LAGE3 (L antigen family member 3)
- PSMC6 (proteasome 26S subunit, ATPase 6)
- CD3E (CD3 epsilon subunit of T-cell receptor complex)
- SSTR3 (somatostatin receptor 3)
- METRN (meteorin, glial cell differentiation regulator)
- ESS2 (ess-2 spliceosome associated protein)
- DAXX (death domain associated protein)
- ECEL1 (endothelin converting enzyme like 1)
- EPHB2 (EPH receptor B2)
- EML3 (EMAP like 3)
- ADCY2 (adenylate cyclase 2)
- DNAJC4 (DnaJ heat shock protein family (Hsp40) member C4)
- CD81 (CD81 molecule)
- ESRRA (estrogen related receptor alpha)
- PLXNA1 (plexin A1)
- CD8B (CD8 subunit beta)
- SYNGR3 (synaptogyrin 3)
- CD86 (CD86 molecule)
- GPRASP3 (G protein-coupled receptor associated sorting protein family member 3)
- ATP6V1D (ATPase H+ transporting V1 subunit D)
- EHMT1 (euchromatic histone lysine methyltransferase 1)
- FAM120A (family with sequence similarity 120 member A)
- CREBL2 (cAMP responsive element binding protein like 2)
- NGRN (neugrin, neurite outgrowth associated)
- BNC2 (basonuclin zinc finger protein 2)
- CFLAR (CASP8 and FADD like apoptosis regulator)
- HDGFL3 (HDGF like 3)
- ASB1 (ankyrin repeat and SOCS box containing 1)
- STAT5B (signal transducer and activator of transcription 5B)
- BTC (betacellulin)
- CTSS (cathepsin S)
- DEGS1 (delta 4-desaturase, sphingolipid 1)
- ARMH3 (armadillo like helical domain containing 3)
- CLN3 (CLN3 lysosomal/endosomal transmembrane protein, battenin)
- C3 (complement C3)
- IARS2 (isoleucyl-tRNA synthetase 2, mitochondrial)
- E2F4 (E2F transcription factor 4)
- AGL (amylo-alpha-1,6-glucosidase and 4-alpha-glucanotransferase)
- TMCO1 (transmembrane and coiled-coil domains 1)
- BZW1 (basic leucine zipper and W2 domains 1)
- EP300 (EP300 lysine acetyltransferase)
- PROS1 (protein S)
- CNOT4 (CCR4-NOT transcription complex subunit 4)
- EMX1 (empty spiracles homeobox 1)
- ATXN7L1 (ataxin 7 like 1)
- ADAMTS9 (ADAM metallopeptidase with thrombospondin type 1 motif 9)
- ELAVL1 (ELAV like RNA binding protein 1)
- CETN3 (centrin 3)
- DHRS2 (dehydrogenase/reductase 2)
- SMNDC1 (survival motor neuron domain containing 1)
- DNAJB4 (DnaJ heat shock protein family (Hsp40) member B4)
